CPC013 MCF7 24H-BRD-K93296644-10.0
Homo sapiens, Enrichr library LINCS L1000 Chem Pert

Set type: genes differentially expressed after treatment with a drug or compound
Resource: https://clue.io/

Up-regulated or higher (27):
AASS, ADH5, ADRA1A, ANK1, APBB2, APMAP, BNC2, CASKIN2, CD93, EI24, ELOVL6, FAM120A, GLI2, HOXA11, IFNGR1, IL16, IMPG1, KIF5B, L1CAM, ODR4, P4HA2, PROS1, PTK2B, USP14, ZSCAN18,
ZSCAN2, ZWILCH

Down-regulated or lower (45):
BCAT1 ACTB EPOR ERBB2 CYP2D6 CD84 HROB SLC14A2 OXCT1 CYP51A1 ARHGAP35 PSME2 DAXX H2BC5 DEGS1 LSR TIMM17B ASS1 MYL9 ATP5MJ CDKL5 ARIH1 NOTCH1 CD86 GPATCH3
COA1 RPN1 ARHGDIB BAD EN1 ANKRD27 CD47 STAT5B CES3 DMWD APOE CENPA GRK3 CPSF7 ASB1 BTN3A1 PDE4DIP AMIGO2 ATP8B2 DUSP3
